lovastatin-6633
Homo sapiens, Harmonizome dataset CMAP Signatures of Differentially Expressed Genes for Small Molecules

Set type: small molecule perturbation
Association: gene-small molecule associations by differential expression of gene following small molecule perturbation
Measurement: gene expression by microarray

Increased expression (100):
- A1CF (APOBEC1 complementation factor)
- ABCB9 (ATP binding cassette subfamily B member 9)
- ALDH1A2 (aldehyde dehydrogenase 1 family member A2)
- APAF1 (apoptotic peptidase activating factor 1)
- ARHGAP44 (Rho GTPase activating protein 44)
- ASPSCR1 (ASPSCR1 tether for SLC2A4, UBX domain containing)
- ATF3 (activating transcription factor 3)
- ATXN2L (ataxin 2 like)
- BLTP3B (bridge-like lipid transfer protein family member 3B)
- BMP7 (bone morphogenetic protein 7)
- BTG2 (BTG anti-proliferation factor 2)
- C8orf44 (chromosome 8 putative open reading frame 44)
- CBL (Cbl proto-oncogene)
- CD24 (CD24 molecule)
- CDH6 (cadherin 6)
- CDK19 (cyclin dependent kinase 19)
- CLCN6 (Cl-/H+ antiporter 6)
- CLPS (colipase)
- CLUL1 (clusterin like 1)
- COBL (cordon-bleu WH2 repeat protein)
- COL4A6 (collagen type IV alpha 6 chain)
- COL6A1 (collagen type VI alpha 1 chain)
- COXFA4L2 (cytochrome c oxidase hypoxia associated subunit FA4L2)
- CROCCP3 (CROCC pseudogene 3)
- CXCL2 (C-X-C motif chemokine ligand 2)
- CYLC1 (cylicin 1)
- CYP2C9 (cytochrome P450 family 2 subfamily C member 9)
- DKFZP434C153
- DMPK (DM1 protein kinase)
- DNAJB12 (DnaJ heat shock protein family (Hsp40) member B12)
- DNAJB5 (DnaJ heat shock protein family (Hsp40) member B5)
- EGR1 (early growth response 1)
- EPB41L5 (erythrocyte membrane protein band 4.1 like 5)
- FBLN1 (fibulin 1)
- FGFR2 (fibroblast growth factor receptor 2)
- FLI1 (Fli-1 proto-oncogene, ETS transcription factor)
- FNDC11 (fibronectin type III domain containing 11)
- FRMD1 (FERM domain containing 1)
- FUT6 (fucosyltransferase 6)
- GDPD3 (glycerophosphodiester phosphodiesterase domain containing 3)
- GK3 (glycerol kinase 3)
- GNG7 (G protein subunit gamma 7)
- HECW1 (HECT, C2 and WW domain containing E3 ubiquitin protein ligase 1)
- HOOK1 (hook microtubule tethering protein 1)
- IFIT2 (interferon induced protein with tetratricopeptide repeats 2)
- IL6 (interleukin 6)
- KANSL1L (KAT8 regulatory NSL complex subunit 1 like)
- KCNK5 (potassium two pore domain channel subfamily K member 5)
- KLF2 (KLF transcription factor 2)
- KRTAP9-9 (keratin associated protein 9-9)
- LIFR (LIF receptor subunit alpha)
- LIG3 (DNA ligase 3)
- LOC202181
- LY86 (lymphocyte antigen 86)
- MAPK11 (mitogen-activated protein kinase 11)
- MCF2L (MCF.2 cell line derived transforming sequence like)
- MINDY1 (MINDY lysine 48 deubiquitinase 1)
- NEUROG2 (neurogenin 2)
- NR2E3 (nuclear receptor subfamily 2 group E member 3)
- OASL (2'-5'-oligoadenylate synthetase like)
- PAK5 (p21 (RAC1) activated kinase 5)
- PALM (paralemmin)
- PAPPA2 (pappalysin 2)
- PCDHGA10 (protocadherin gamma subfamily A, 10)
- PDGFA (platelet derived growth factor subunit A)
- PEX16 (peroxisomal biogenesis factor 16)
- PIK3R3 (phosphoinositide-3-kinase regulatory subunit 3)
- PLA2G6 (phospholipase A2 group VI)
- PLK4 (polo like kinase 4)
- POMT2 (protein O-mannosyltransferase 2)
- PRKCI (protein kinase C iota)
- PRPH (peripherin)
- PSD4 (pleckstrin and Sec7 domain containing 4)
- PSG4 (pregnancy specific beta-1-glycoprotein 4)
- PTCRA (pre T cell antigen receptor alpha)
- PTGDS (prostaglandin D2 synthase)
- RABEP2 (rabaptin, RAB GTPase binding effector protein 2)
- RERE (arginine-glutamic acid dipeptide repeats)
- RHOB (ras homolog family member B)
- RNF43 (ring finger protein 43)
- RPS14 (ribosomal protein S14)
- SLC2A1 (solute carrier family 2 member 1)
- SLC9A7 (solute carrier family 9 member A7)
- SORT1 (sortilin 1)
- SOS2 (SOS Ras/Rho guanine nucleotide exchange factor 2)
- SPATA6 (spermatogenesis associated 6)
- SPEG (striated muscle enriched protein kinase)
- SPTB (spectrin beta, erythrocytic)
- STAB2 (stabilin 2)
- TBXA2R (thromboxane A2 receptor)
- TFF3 (trefoil factor 3)
- TNFRSF25 (TNF receptor superfamily member 25)
- TNIK (TRAF2 and NCK interacting kinase)
- TTC12 (tetratricopeptide repeat domain 12)
- UAP1L1 (UDP-N-acetylglucosamine pyrophosphorylase 1 like 1)
- UTS2 (urotensin 2)
- VN1R1 (vomeronasal 1 receptor 1)
- WSB1 (WD repeat and SOCS box containing 1)
- ZC3H7B (zinc finger CCCH-type containing 7B)
- ZNF573 (zinc finger protein 573)

Decreased expression (94):
CMKLR2, H1-3, DBF4B, EYA4, RNF125, PDE6B, KRT20, CYP2J2, TUBA3C, DDN, MYO1F, STARD5, BAHD1, GPNMB, CYP2R1, HAMP, YJU2, SLC2A6, MDFI, ANXA2P1, CPPED1, PAIP2B, TEDC2, USP27X, ZNF205,
NT5M, CDH7, EEF2KMT, CYP7B1, OLFML2A, PRICKLE3, LMO7, TIGD6, ANXA2P3, CD79B, ABHD8, CENPO, OLFML3, CPED1, HROB, ELP6, BFSP1, CCN2, LMCD1, ALPK1, TRIM21, GLS2, MTA2, FBXO40, TNKS2,
PISD, TRMT9B, FOXC1, CYP2B7P, BCL9, CISH, CCN1, SFT2D2, VNN1, NOL6, USB1, FAT4, IL2, MUC3A, GPRIN2, LPAR4, TMEM212, HIVEP3, CYBRD1, FGF23, ZBTB22, ADGRG2, ZNF549, CCRL2, INO80D,
PACS1, TDRD3, RNF39, TFAP4, HOXA4, ARMCX4, FAM86C1P, PRSS22, CST1, ERN2, GABRR2, MRM1, TRAPPC14, ARHGAP10, DSPP, PLAC8, ABCC2, ZNF286A, GPATCH2
